Organism: Rattus norvegicus
Source: Enrichr library DrugMatrix
Set type: genes differentially expressed in rat or human cells and tissues after a compound
Resource: https://ntp.niehs.nih.gov/drugmatrix/

Up-regulated or higher (321):
Hadh, Mlycd, Acyp1, Dnajc9, Osbpl9, Ctsl, Mtss1, Ctsd, Pccb, Mccc1, Itih3, Cycs, Pck1, Cryab, Atp5po, Gc, Ndufv2, Lrp2, Crtap, Pon1, Csrp1, Mpst, Vim, Hp, Slc4a4,
Col4a1, C19h1orf198, Zfp36, Ivns1abp, Cdkn2c, Sec23b, Apoe, Igfbp5, Fos, Cyp2c22, Cdk20, Cd63, Maf, Ephx1, Dynll1, Eln, Sap18, Paxx, Ndufb11, Cx3cl1, Apoo, Cdc42, Hmgn1, Sparc, Tceal9,
Nme2, Hk1, Usp21, Nrep, Psma4, Myh9, Isyna1, Acsm2, Pum2, Slc29a3, Glul, Shmt2, Acox1, Fads1, Clcn1, Hmgb2, Nid2, Slain2, Stt3b, Hspa2, Klk1b3, Mterf4, Cdo1, Zc3h15-ps3, Ndel1,
Cdv3l1, Ak3, Fth1, Inmt, Cyp2c6, Id3, Rps19, Tmbim6, Sult1e1, Gsr, Lgals3bp, Gstm1, Gsta3, Camk2n1, Snx3, Comt, Apoa2, Sod1, Bgn, Psme1, Fn3k, St3gal6, Ypel3, Crym, Ugt2b15, Ltbp4,
Fam149b1, Cbx6, Fh, Cnpy3, Tuba1b, Bok, Ibsp, Pabir1, Tent4b, Lrpprc, Atp6v1f, Spp2, Slc7a7, Serpina3m, Rnaset2, G0s2, Ndufb5, Galnt11, Chmp5, Cox5a, Tram1, Rack1, Retsat, Cdk5, Anxa1,
Lamp2, Il33, Echs1, Wfdc2, Fars2, S100a4, Kti12, Acsl4, Ier2, RGD1564906, Adi1, Prdx2, Npc2, Spp1, Slc22a5, Cfl1, Eif3h, Hsd11b2, Dyrk2, Fastkd2, Akr7a3, Ndufb10, Sec31a, S100a1, Cr1l,
Mrps30, Prdx1, Slc22a12, Odc1, Btg2, Palm2akap2, Polr2g, Spag9, Pcolce, Gstt3, Tpd52l2, Plaat3, Serpina3c, Hp1bp3, Smim8, Fbln5, Tsc22d4, Fhl1, Rps5, Tgm2, Clybl, Prlr, Ttyh3, Gamt, Pmp22,
Ciapin1, Ssna1, Mgp, Pttg1ip, Atp5mc3, Ctsc, Snw1, Idi1, Slc27a2, Slc25a45, Hspe1, Plpp3, Guk1, Idh3g, Tmem176a, Cog4, Hsbp1, Micos10, H1f0, Taf4, Rnf128, Nprl2, Cltrn, Aif1, Pdk2,
Arf4, Cfap36, Agrn, Rnasek, Cd74, Usp5, Arfgef1, Xpo7, Rbm39, Smpd1, Npm1, Psma6, Ndufb8, Rnf5, Calm2, Ephx2, Slc25a10, Zfp36l1, Cxxc5, Pnrc1, Alb, Cuta, Tpm2, Thap4, Ndufa3,
Ap2m1, Lrpap1, Hcfc1r1, Cox18, Atp5mc2, Mrpl43, Lamtor1, Ppp1r9b, Tcf7, HSD3B, Tle5, Gclm, Gatm, Lman1, Rpl10a, Slc31a2, Tpm4, Agpat1, Sert1, Casr, Abhd14b, Rheb, Nfyc, Arid2, Anapc2,
Gchfr, Glmp, Stmn1, P4hb, Hsd17b10, Anxa5, Apcs, Timm8a1, Ubald1, Ccl6, Gstp1, Adh1c, Slc25a3, Ppargc1a, Tmem205, Tmem150a, Ndufa5, Vps29, Smad5, Tmlhe, Psmd6, Rps8, Nipsnap1, Cav1, Tmem50a,
Rps6, Araf, Trir, Ldha, Dusp7, Gdi2, Pgcka1, Zmynd8, Apoc1, Tfg, Ndrg1, Rraga, Cpd, Smim7, Pdzk1ip1, Bcap31, C1h11orf58, Hand1, Fcgrt, Chd8, Gpx3, Mif, Mrfap1, Atp5pb, RGD1561181,
Fah, Celsr2, Hddc3, C1qbp, Lsm5, Atp5f1d, Tpt1, Akr1b1, Rbp1, Atp6ap2, G6pc1, Ppp1cc, Furin, Baz1b, Slc37a4, RGD1565157, Smc3, Lypla2, Eps8, Ppp2r1b

Down-regulated or lower (279):
Aadat, Abcb10, Acaa2, Acadl, Acadm, Acat1, Acss2, Acta2, Acy1, Adora3, Auh, Agxt2, Ahcy, Akr1a1, Aldh6a1, Amfr, Ammecr1l, Anapc11, Arl2bp, Arl6, Aspa, Atp13a1, Atp1b1, Atp5f1a, Atp5f1c,
Atp5mc1, Atp6v0b, Atp6v0e2, Atp6v1h, Babam2, Banf1, Bdh2, Bkgd, Bnip3l, Bri3, Brk1, Bzw1, C18h18orf32, C5h1orf210, Calb1, Ccn2, Cct2, Cdc50a, Cdhr5, Churc1, Ciao2a, Cisd1, Cmbl, Cmpk1, Coa5,
Cops9, Cox14, Cox7b, Cpeb4, Cpt1a, Cryz, Cstb, Ctsh, Cul3, Cxcl12, Cyb5a, Dapk1, Defb1, Degs1, Dhrs1, Dis3l, Dmac1, Dnpep, Dnttip2, Dohh, Dpp7, Dstn, Dusp11, Dusp3, Echdc2,
Eci3, Eef1b2, Eef1e1, Egf, Eif2s1, Eif4g2, Eif5, Emcn, Epcam, Espn, Etnk1, Ezr, Faap24, Fahd2a, Fam120a, Fam98a, Farsb, Fbh1, Fbl, Fbxo22, Fcho2, Fibp, Folr1, G3bp2, Gatad1,
Gclc, Get4, Ggh, Gk, Gldc, Glod5, Golga5, Grhpr, Gsta2, Gucy1b2, Hacl1, Hadhb, Hao2, Hbp1, Hbs1l, Hdac6, Hmga2, Hmgb1, Hnrnpk, Hnrnpm, Hspa8, Iah1, Immt, Inhbe, Itm2c,
Kansl3, Kcna2, Kgd4, Khk, Kiaa1191, Pnp, Lamb1, Lamtor3, Ldhb, LOC103690178, LOC690109, Lsm14a, Ltap1, Lypla1, Lyz2, Macrod1, Map4k3, Mat2b, Mcrip2, Mgst1, Mmp2, Mrpl15, Mrpl16, Mrpl28, Mrps23,
Mrps5, Mrps7, Msrb1, Mtch2, Mtmr6, Nap1l4, Napg, Nat8f3, Naxd, Naxe, Ncbp1, Ndfip1, Nit1, Nlgn2, Nnt, Nomo1, Nptxr, Nudt4, Oplah, Pah, Park7, Pcca, Pdcd6ip, Pecr, Perp,
Pfdn5, Pgap6, Pklr, Polr2c, Popdc2, Ppp1cb, Prelid1, Prph, Prps1, Psmb3, Psmb4, Psmb7, Psmd12, Pyroxd2, Rab11b, Rab17, Rab29, Rab5if, Ran, Rbpms, Ren, Rida, Rin2, Rpl12, Rpl21,
Rpl23, Rpl32, Rpl35a, Rps17, Rps20, Rps3a, Rtl8a, Samm50, Sar1b, Sccpdh, Scn4a, Sdf2l1, Sdhb, Sdhd, Sec24b, Selenof, Selenoh, Selenop, Sephs1, Serf2, Sertad1, Sesn1, Slc19a1, Slc22a18, Slc2a5,
Slc38a3, Slc3a1, Slc6a18, Slc7a12, Slco1a8, Snapin, Snx2, Snx5, Spcs3, Sptbn1, Stx7, Sult1c2a, Sumo3, Sypl1, Tacr1, Tarbp2, Tcp1, Tdrd7, Tff3, Tfrc, Tgoln2, Thoc5, Timm10, Timm13, Tmed10,
Tmed2, Tmed7, Tmem14c, Tmem223, Tmem50b, Tns1, Tollip, Tprg1l, Tsen34, Txn1, Txndc12, Uba2, Ube2r2, Ubl3, Ugp2, UGT1A6, Umod, Upb1, Uqcc2, Uqcrh, Uso1, Vdac3, Vkorc1, Vps51, Wdr12,
Xylb, Yipf5, Yrdc, Zwint

Gene list: Meloxicam-0.6 mg/kg in Corn Oil-Rat-Kidney-1d
